Organism: Homo sapiens
Source: Enrichr library Sciplex Drug Perturbation Signatures 2025
Set type: genes differentially expressed after treatment with a drug or compound
Resource: https://jaspar.elixir.no/

Up-regulated or higher (500):
AAGAB AAK1 ABR ABTB3 ACTG1 ACTN4 ADAMTS10 ADPGK AGO1 AGR2 AKAP1 AKR1B10 AKR1C1 AKR1C3 ALDH3A1 ALDH3A2 ALDH3B1 ALDH7A1 AMBRA1 ANKS6 AOPEP AP1G1 AP2B1 AP3M1 APRT
APTX AREG ARF3 ARFGEF3 ARHGAP11A ARHGAP18 ARHGDIA ARIH2 ASCC1 ASL ASPM ASTN2 ASXL2 ATAD2 ATM ATP11B ATP13A2 ATP1A4 ATP1B1 ATP1B3 ATP2B4 ATP5F1B ATP5PB ATP8B1 ATXN1
BAG3 BAZ1A BAZ1B BCL2L2-PABPN1 BFAR BLM BMP1 BRCA1 BRI3BP CA12 CAMK2N1 CAND1 CAPNS1 CAVIN1 CCNT2 CCT3 CD151 CD320 CD63 CD99L2 CDK5RAP2 CDK6 CEACAM6 CELF1 CELSR1
CELSR2 CENPE CENPF CEP135 CEP192 CEP350 CEP89 CLASP1 CLDN2 CLN6 CLPTM1 CLSTN1 CMIP CMTM4 CNOT4 CNTN1 COP1 COX4I1 COX5A COX5B COX6A1 CRTAC1 CSDE1 CST3 CSTPP1
CUEDC1 CYBA CYBC1 CYP20A1 CYP2S1 CYRIB CYTH1 CYTH3 DARS1 DCAF7 DDB1 DDOST DDX1 DEGS1 DERA DERL2 DHX36 DKK1 DLG1 DLG5 DMXL2 DNAJC11 DSPP DTX2 E2F3
ECE1 ECHDC2 EEF1D EFTUD2 EGLN1 EHBP1L1 EIF3J EIF3K EIF4E EIF4G3 ELF2 ELL2 ELOB ELOF1 ENAH ENO1 EPRS1 ERC1 ERC2 ERH ERI3 ETV6 EVPL EXOSC5 EXT1
FADS2 FAM76A FANCA FANCM FASN FAT1 FBXO34 FGL1 FLVCR1 FOXK1 FTH1 FTL GALNT1 GALNT10 GATAD2B GCLM GDE1 GFOD1 GIPC1 GLG1 GMCL1 GNL2 GOLGB1 GPATCH2L GPBP1
GPBP1L1 GPC1 GPN2 GPS1 GPX2 GRAMD1A GSK3B GSTP1 H1-10 H2AZ1 HACD2 HACL2 HARS1 HCFC1 HDAC8 HEATR5B HECTD1 HIF1A HMGN1 HNF4G HOMER2 HRAS HSF1 HSPBP1 HUWE1
ICE1 IGF2BP3 IGFBP2 IGFBP3 IGFBP4 IGSF11 IMMP2L INTS7 IQGAP1 ISG20L2 JUP KANSL1 KAT6A KATNBL1 KDELR1 KDM2A KIAA0319 KIAA0753 KIDINS220 KIF11 KIF14 KIF23 KPNA3 KPNA6 KRT18
KRT8 KSR1 KTN1 L2HGDH LARP4B LARS1 LAS1L LDLR LGALS3BP LGR4 LMNA LOC112694756 LRP10 LRRC23 LTBR MACF1 MAP3K5 MAP3K9 MAP7 MBD4 MBTD1 MCM10 MCM5 MEGF9 MEIS2
METAP1 MGA MGST1 MIER1 MMP7 MPG MPRIP MROH1 MRPL41 MRTFA MRTO4 MSI2 MTCL2 MTUS1 MUC5AC MYADM MYO19 MYO9A MZT2B NACC2 NAPB NAPEPLD NARS2 NAT8 NCKAP5
NCOR2 NDUFA12 NDUFB2 NECTIN2 NEDD4 NF1 NFIB NQO1 NR3C1 NR6A1 NRCAM NRDC NT5C3A NTRK3 NUCB1 NUCKS1 NUDCD1 OGDH OPA3 OSBP2 OSBPL10 PACS1 PAFAH1B3 PAN3 PBX1
PCED1B PCLAF PCSK5 PDE4B PDE7B PDIA6 PDLIM5 PFKFB3 PGK1 PHGDH PHPT1 PHTF2 PIBF1 PIGN PKM PLCD3 PLD3 PLEKHA1 POLA1 POLH POLK POLR2L PPFIA1 PPIB PPM1B
PRC1 PRDX5 PRKCA PRKDC PROCR PRPF40A PRRC2B PSMA7 PSMD12 PTGES2 PTGES3 PTGR1 PTMS PTRH2 PUS7 QSER1 RAB10 RAD21 RALGAPA1 RAP1B RAPGEF2 RARRES1 RB1 RBM25 RBM3
RBM47 RC3H2 RESF1 REV3L RHOBTB1 RILPL2 RNASE3 RNF149 RNF168 RNF43 RPL23A RPL27A RPL32 RPL38 RPL39 RPL8 RPS12 RPS14 RPS19 RPS2 RPS21 RPS27A RPS3 RPS4X RPS5
RPS6KA3 RSF1 RSPO3 RTTN RUSF1 S100A10 S100A4 S100A6 SAFB2 SAMD4B SEC13 SEC61A1 SECISBP2 SEPTIN1 SERF2 SERPINB1 SETD3 SFTPA2 SH3D19 SH3PXD2A SH3RF2 SHC1 SIK3 SIPA1L3 SLC16A5
SLC1A5 SLC20A2 SLC2A1 SLC7A7 SLK SLMAP SMAD6 SMARCE1 SMG5 SMYD3 SNRPB SNX5 SNX6 SOCS4 SPAST SPATA17 SREBF2 SSR4 ST3GAL5 ST8SIA4 STAU1 STT3A STXBP5 SUMF1 SUPT5H
SYAP1 SYNE2 TAC4 TAF8 TBC1D5 TBC1D8 TENM3 TGOLN2 THSD7A TJP1 TKT TLE1 TM4SF20 TMCC1 TMED10 TMEM184B TNRC6C TOP2A TP63 TPM2 TRAPPC11 TRIP11 TSPAN15 TSTD2 TTC28
TTLL10 TUBA1B TXN2 TYW1 UBA52 UBB UBE2H UBL4A UBTF UGDH UGGT2 URB1 USP22 USP32 VARS1 VCAN VCP VKORC1L1 VOPP1 VPS4B WDFY2 WDHD1 WDR12 WDR33 WDR59
WDR62 WDR70 WDR72 WWOX XRCC5 YWHAB YWHAE YWHAG ZBTB38 ZC3H4 ZCCHC10 ZDHHC9 ZER1 ZFR ZMIZ1 ZNF207 ZNF281 ZNF367 ZNF567 ZNF652 ZNF654 ZNF81 ZNRF1 ZSWIM7 ZZZ3

Down-regulated or lower (499):
FNDC3A, GPCPD1, SYNRG, LIMK1, FOXJ3, PCDH9, SHTN1, TAOK3, IQCB1, SMG1, TOGARAM1, SMCHD1, NINL, TMC5, ARL15, BAG1, ZFAND3, LMTK2, ADNP, FANCC, RNF38, LTBP1, PFDN5, MDM4, CLDN1,
RPS6, VWA8, CTDSPL, NFE2L2, TMEM245, NIBAN2, TNIP1, YWHAZ, RNF145, EPB41, CDC42BPA, RAPH1, SRFBP1, TAX1BP1, ATP6V0A1, CDR2, CUX1, FAM107B, NSD1, PLCB4, TSC2, CPT1A, DYNC1H1, NEO1, FBXW7,
LRP1B, TANK, HNRNPH1, ZNF644, ENOX2, ZNF609, ABTB2, ITSN2, MYO5A, CRTC3, GFOD2, LRBA, FILIP1, NRP1, LPGAT1, RPRD2, SEMA4B, ASAP1, ABCC4, PSMD11, RASA2, RAB11FIP3, NTS, EML4, GART,
SOS1, HNRNPC, CLASP2, RBM39, SPATS2L, MUC5B, TRPC4AP, HSP90AB1, TNRC6B, GAPDH, BCAS3, PLEKHA7, FAM120B, TANC2, CRIM1, OGFOD1, KMT5B, BICC1, ASCC3, JADE1, PTPN3, MTDH, USP53, FBXO28, CREM,
SLC2A3, RDX, SYT1, UBE2D2, ARID2, RPL13A, ITGA3, SLC7A5, CHD9, CDK19, ACYP2, CEP85L, RFX7, CLASRP, SINHCAF, TNFAIP8, SEPTIN6, ARHGAP32, OSBPL8, PPP3CA, ASPH, MKLN1, DUSP4, LARP4, SLC6A6,
TNKS, HNRNPA2B1, RC3H1, SOCS6, NTN4, PABPC1, BPTF, NCOR1, CREB3L2, METTL16, MED12, NBEAL1, NCOA6, SRRM2, SCN8A, DGUOK, SKIC3, ITGAV, BCL2L1, UBR3, NFAT5, UBE2K, BCOR, COL4A5, SETBP1,
EEF2K, NEDD9, CLU, ZFHX3, APBB2, AGAP1, CHD1, PTPRM, RNASE1, SEMA3C, RNF216, SLC9A8, PDIA5, EIF3A, COX8A, CNTNAP3, CCDC91, ARL6IP5, FSTL4, ACVR1, CDC123, ANKRD17, RAB11FIP2, CLMN, LRRFIP1,
GIGYF2, POM121, CHD8, CSE1L, ERGIC3, TRAM1, LDLRAD3, SNX1, ZFAND6, MMAB, HERC4, TOMM70, ARHGEF28, GOSR1, RAPGEF1, DFFA, KLHDC4, UBE2L3, CHCHD3, GRAMD1B, ARHGAP26, FKBP11, EIF2AK1, ECI1, TRPM7,
MDM2, MCM8, MYOF, PSMD8, IFNAR2, PECR, ALG13, PPP2R5E, NCOA2, CDK12, PRKD3, SFMBT2, UBE2O, RPS8, SH3RF1, CLIP1, APP, AKAP12, CYP24A1, YJU2B, TMOD3, DAG1, SNRPD2, NMT1, USP42,
ERRFI1, UBR4, RAB1A, IMMT, EIF2S3, VASP, SFXN5, HSPD1, PDE4D, PIKFYVE, BRAF, TRIP12, ABCC2, DENND1A, USP9X, GFPT1, FCGBP, RFX2, JMJD1C, TM9SF2, SLC23A1, AGO2, RFX3, GALNT15, CAMK2D,
KLHL22, CANX, MBNL1, TMEM41B, FRMD3, ANKRD44, RALGAPA2, ZNRF3, H1-3, NIPBL, AKIRIN1, SMG7, MTR, NT5C2, CCDC142, FOSL1, PIP5K1A, ABCC3, SNAP25, DNAJB14, BCAR3, SCRN1, ACIN1, ITSN1, IGF2BP2,
EIF5B, TBC1D22A, SMOC1, SHANK2, PHTF1, STIM1, RERE, PLS3, VMP1, PDS5B, TTC27, HSPA4, ROBO1, GCNT3, MYO6, ARHGAP21, PTP4A2, DAPK1, AGO3, TMEM192, COX7A2, NLN, PTPRG, ATP6V1A, CUL3,
IPO7, USP14, UTRN, PLS1, EGFR, COG5, GNS, GRB2, FAM13B, EIF2AK2, AKAP13, KMT2A, SLC38A2, NOSTRIN, MAP2K4, EIF2A, BLTP2, BIRC6, USP34, FOXRED2, WWC1, FGD6, VPS35L, ASH1L, BAIAP2L1,
DUSP16, VGLL4, ALDH1A1, GLYR1, ST6GAL2, RPRD1A, CACNA1D, MDN1, RHPN2, NUDCD3, PDE1C, ZNF782, COMT, SLC35F3, SSH1, KCNT2, ANP32B, FHIT, ARID4B, LAMB1, NRG1, CAPRIN2, CLTC, HECTD4, THSD4,
SERPINA2, FIGN, ANXA1, RABGAP1L, SUPT6H, JAK1, TBCK, TCF12, PHACTR2, ANO5, IPO5, NCOA3, UTY, R3HDM1, PSD3, VPS72, OSGIN2, VDAC2, FTO, TMPRSS4, PDZD8, MED13L, PUM2, HERC1, CSGALNACT1,
EIF6, KYNU, SMC5, PILRB, TTC7B, ATRN, METTL8, MAP3K20, IKBIP, TGFB2, LGALS12, ANXA4, SF3B1, YY1, ACAD10, AK1, TBC1D9, LHFPL2, LMBR1, PITPNA, RAI14, LRRC28, STAT5B, ACD, KANK1,
IL6ST, MLXIP, MYO1E, GCC2, TNS3, FXR1, NPAS2, HNRNPF, CABIN1, GPRC5A, GDNF, TMEM131, ANKRD28, NUP88, ENOSF1, FAM193A, RAB2A, TAF1B, COL18A1, SLC12A2, USP8, DOCK5, UBAP2, AKR1C2, FBXL18,
GBE1, STX16, TNFRSF10B, ABL2, CDK13, NR1D2, YARS1, ZSWIM6, KPNB1, MCU, USP15, PALLD, PTPRJ, TPCN1, SCAF8, HNRNPUL1, USP12, PLEKHH2, PIAS2, UBE2B, CNTNAP3B, DCBLD2, TGIF1, SBF2, GCNT2,
UBR1, CCAR1, DOCK10, NOP2, SUMO1, PIK3C2A, CASD1, TXNRD1, SLC20A1, PAPPA, SLC22A23, NFX1, PAWR, ANO10, FN1, ADAM10, LSM14A, MYO1D, ERCC6L2, SGMS1, CDKAL1, UHRF2, ERCC1, ZRANB3, ZFYVE9,
TAOK1, PTPRF, FOXN3, SQSTM1, WWTR1, NPEPPS, ARL4C, EHBP1, NCAPG2, UBASH3B, AXL, ARHGEF3, KDM5B, PLAUR, MED13, CALD1, TMBIM6, PDE3A, FLNB, LIMCH1, ETFA, BMPR1B, CEMIP2, LCLAT1

Gene list: A549 AURORA A INHIBITOR I 100NM 24H
